BRD-K54256913_MK-1775_MCF7_24_h_0.04_um
Homo sapiens, Harmonizome dataset LINCS L1000 CMAP Signatures of Differentially Expressed Genes for Small Molecules

Set type: small molecule perturbation
Association: gene-small molecule associations by differential expression of gene following small molecule perturbation
Measurement: gene expression by L1000 assay

Increased expression (51):
1060P11.3, ACSL1, ACTA1, ANK2, AQP1, ARG2, ATP13A3, CASP3, CCNA1, CDC42EP3, CDKN1C, CKM, CLIC4, CYP1B1, DES, EPHX1, ETS1, EXOSC4, FBLN1, GDF15, GNA13, GNG11, HSPB8, IL6ST, KLHL41,
LMO4, LTF, MAPK1IP1L, MECOM, MSMB, MYH2, MYL1, MYL2, NEB, NRN1, NUAK1, POLR1D, RAD21, S100A6, SERPINF1, SLN, STC1, TBC1D31, TFPI2, TNNC1, TNNT1, TSPYL5, TTN, TWF1, TXNIP,
WFDC2

Decreased expression (17):
- DACH1 (dachshund family transcription factor 1)
- MARCKSL1 (MARCKS like 1)
- XIST (X inactive specific transcript)
- DDC (dopa decarboxylase)
- CEACAM5 (CEA cell adhesion molecule 5)
- MYO5C (myosin VC)
- TM4SF4 (transmembrane 4 L six family member 4)
- GUSBP11 (GUSB pseudogene 11)
- TBC1D9B (TBC1 domain family member 9B)
- RGS4 (regulator of G protein signaling 4)
- MYLK (myosin light chain kinase)
- C2CD5 (C2 calcium dependent domain containing 5)
- NSG1 (neuronal vesicle trafficking associated 1)
- AGR2 (anterior gradient 2, protein disulphide isomerase family member)
- AKR1B10 (aldo-keto reductase family 1 member B10)
- CD59 (CD59 molecule (CD59 blood group))
- TCF7L2 (transcription factor 7 like 2)
